TRIM46
Homo sapiens, CM4AI KOLF21J CRISPRi Gene Perturbation Atlas, Harmonizome

Up-regulated genes (247):
MAGEB2, WNT5A, DUSP8, APOBEC4, CRB1, OPRK1, JAG2, TTLL11, IFITM10, VNN2, EXOSC3, C20orf173, DMP1, PRRT1B, CDH19, MKX, ITGB2, MAGEA2, ZDHHC2, ALX4, CYP2D6, TIMM8B, RAB40C, SURF2, NPIPA3,
MYADML2, NCF1, SUSD1, CLMB, RTBDN, NOG, CIMIP2C, SATL1, C8orf34, GREP1, B3GNT8, TM4SF1, CLDN14, CYP26A1, HAO2, EGR2, CNGB1, ICAM2, TGM1, KLHL35, RSPO4, BCAS1, PRIM1, NEU1, MRPL38,
VANGL1, CCNI2, CSMD3, PCDHA6, SPEF1, SLC5A8, CLRN1, SEPTIN11, LIPJ, COXFA4L3, ACRBP, PIAS2, TRPC7, PHF20, ADRA1B, GSK3B, EFCAB9, TREX2, CLXN, CEP85L, CCDC42, NKPD1, KLHL41, TAF12, TMPRSS7,
C10orf105, TFEC, LAD1, NUTM2F, CCNA1, LRP11, NOTCH3, DEPP1, S100Z, MUC7, TNFRSF19, SLC30A10, ATP10B, KRTAP5-2, CCDC38, CLCA4, ADIRF, BCORL1, ADISSP, PLA2G1B, PDYN, ZNF99, CD70, LRRC24, RPS6,
RTRAF, CALHM2, VOPP1, DENND2C, CRYGB, GSDMC, FAM90A12, SLC36A3, NCDN, PAGE4, OR52E4, APOC4, TIMP1, FKTN, IHH, SCT, KYAT3, IRX4, TFAP4, TGFA, SLC22A1, SLC22A11, ITPKA, CPT2, FURIN,
MAP6, MDFIC2, SPMIP9, ZNF470, SEL1L, VPS16, MIOX, CDC23, LRP8, CD1C, SNAI2, SLC6A12, PCMT1, FABP1, RAMACL, C17orf114, SPINK6, KLK2, VN1R1, TOM1, CRHBP, OR52A1, GALNTL6, ASAH2, UBE2F,
GATA3, MTMR11, ZSCAN30, OR14J1, MS4A12, VAV1, SPATA3, RHPN2, C16orf78, CPEB4, ETV2, SUPT20HL1, AQP6, NPIPB9, CXCL14, PPP1R3F, LST1, AQP1, SUCO, RNASE6, CSF3R, RGS11, CD80, RNF113B, KATNA1,
BAIAP3, ACTL6A, TRIML1, DND1, FSCN3, ISLR2, UPK3B, ATG2A, FICD, PPP1R27, CAMK2N1, MTTP, KRTAP13-4, MZB1, MEIG1, HAVCR1, HSD17B6, PSMC4, SLC6A20, SLC35G6, GBP3, ZC3H10, GBE1, NELL1, BAHD1,
SLC2A2, C7orf57, SPACA5, TSPAN32, NEUROD1, KLF8, ERN1, HCRTR2, MED15, TMEM275, TGM4, CD96, NPFFR1, CSNK2A2, C1QTNF9, MFNG, IL12RB1, ARID5A, ADAMTS13, SPMIP10, TPPP3, INHBE, ZNF831, CXCL2, SLC10A6,
FGF17, FOXQ1, KIF5C, NIPSNAP3B, PARP11, SH3TC2, PLAAT2, NLRP2, CBY2, TOMM20L, FETUB, SOWAHB, OVOL3, HMGCS1, SLC25A31, RASL11A, AVP, TWIST1, NBPF3, TDRD10, ZNF761, BRDT
